Hmgcr log wide degradation cas, PMC6292692 (Table1)
Homo sapiens, Enrichr library Table Mining of CRISPR Studies

Study: PMC6292692
Set type: hits from tables of published CRISPR screens

Genes (12):
- AUP1 (AUP1 lipid droplet regulating VLDL assembly factor)
- EHD1 (EH domain containing 1)
- FAF2 (Fas associated factor family member 2)
- FER (FER tyrosine kinase)
- GALNT11 (polypeptide N-acetylgalactosaminyltransferase 11)
- INSIG1 (insulin induced gene 1)
- INSIG2 (insulin induced gene 2)
- LDLR (low density lipoprotein receptor)
- PLPP2 (phospholipid phosphatase 2)
- RNF145 (ring finger protein 145)
- TECR (trans-2,3-enoyl-CoA reductase)
- UBE2G2 (ubiquitin conjugating enzyme E2 G2)
